Organism: Homo sapiens
Source: Enrichr library Sciplex Drug Perturbation Signatures 2025
Set type: genes differentially expressed after treatment with a drug or compound
Resource: https://jaspar.elixir.no/

Up-regulated or higher (499):
ZNF33B, CHKA, STT3B, CLIP2, LTAP1, SQSTM1, ARMC9, SLC25A37, ETF1, KMT2E, ACBD6, R3HDM2, GALNT15, NECTIN2, YIPF4, RBM39, PIAS2, FBXW7, PI4KA, ZSWIM7, GPCPD1, USP53, PTGS2, GNB1, EZR,
PDE7B, PCDH9, EML4, CNOT10, VIRMA, FLOT1, RNF145, CD55, METTL16, PPP4R3A, WDFY2, OSBPL9, GOLM1, FBXO17, LRCH3, PTPN3, USP24, CD46, PDIA4, WDR59, PCNX2, RAB6A, TSG101, PLPP3, BABAM2,
RNF19A, IRAK2, PHF3, NAA25, BICDL1, MTMR12, ANKRD11, PAQR5, ATG12, PHF20, HUWE1, HSDL2, PHC3, PRKRIP1, EIF3F, EIF4G3, KLF7, AATF, DHRS3, SHLD1, HM13, STK32B, CEP104, DARS1, UGDH,
CFLAR, PTPRM, PLEKHG2, ARFGEF3, SEC24A, SUMF1, TTLL6, MAPK1IP1L, TMEM39A, TMC5, MMS19, ZNF367, MRPL13, MYO18A, PDIA6, KLF3, CNNM1, KMT5B, DENND4C, LMNA, UACA, DIP2C, PTPRJ, SPPL2A, SLC33A1,
PLEKHH2, GLG1, KDELR2, RIMKLB, AKT3, ZNF207, NOSTRIN, FYCO1, AGO3, RERE, OSMR, GMCL1, FBXO11, RASEF, ALDH2, LSM14A, P3H2, MYO9A, FOSL1, STYXL1, GNA13, PTPN12, GBE1, ITGB5, ETFA,
PTK2, TACC2, DPEP2, CNTN1, UTP6, FGA, MDM2, ATXN10, TM4SF1, PLPP1, BNIP2, N4BP2L2, ZNF644, PDE1C, PLD3, UBE2K, RUFY2, ATXN3, CORO1C, MBTD1, TXNRD1, ABCC4, RHPN2, GRAMD1B, PSMB2,
AHCYL2, IBTK, BRWD1, NR2C1, CACNA1D, SLC35F5, ELMO1, SYT1, EGLN1, NAV3, XRN1, HKDC1, LHFPL2, ARL15, MUC5B, HSD17B14, GEN1, FRYL, BDP1, UBAP1, PRKN, BPTF, RABGAP1L, MZF1, DIPK1A,
PNRC1, STAC, HIF1A, CAMK2D, CST1, B4GALT1, DNAJA1, RIN2, EPHX1, ANXA4, FAM13A, CNTNAP3, PLA2G4A, NR4A1, GOLT1A, ZMYND8, TBC1D15, PDE8A, SMAP1, EIF4A1, FAR1, BNIP3L, SREBF2, NBEA, SCFD1,
NR1D2, XPO6, SLC38A1, RRP12, SPICE1, RPS6KA3, CA12, GRB14, PAN3, RAPH1, GNPDA1, MAU2, DUSP5, NDRG1, APIP, CBFA2T2, DNAAF9, ASXL2, TBC1D8, RANBP9, TMEM41B, DZIP1, GOSR1, GABPB2, BLVRB,
TPD52L1, ABCC3, RNASEH2B, ATXN7L1, TM4SF20, USP3, EHBP1, SREBF1, S100PBP, DCAF10, KYNU, NEDD9, LYRM7, PSEN1, ITCH, MAVS, EVA1C, SOCS6, CATSPERB, CEMIP2, SH2D4A, NCOA2, RB1CC1, PCED1B, DPY19L3,
KIF21A, BMPR1B, LAPTM4B, ZCCHC7, ZER1, CDK12, PXMP2, C5, YAP1, CLASP1, TRA2A, PTPRK, COP1, CCDC33, FN1, ERMP1, PSME4, MAGI2, PON2, MSH3, UBR1, TMEM165, CNTNAP3B, ELP3, NUP153,
ZSCAN5A, DSCAML1, MAP3K9, CCND3, TRA2B, PROCR, SLC39A10, DNAH14, ZNF397, KLF5, LMAN2, GOLPH3, TMTC2, CHGB, PHLPP1, CST3, NEDD4, TRAM1, APTX, NUMB, PAPPA, NRG1, WWP2, HNRNPM, ATP11A,
CDYL, TRIM33, KIF3C, TRPC4AP, XIAP, RIOK3, TACC1, ARHGEF28, LDLRAD4, ATP9A, IDH1, DENND5B, RBMX, EAPP, TANC2, FER, GRAMD1A, OPHN1, FMNL2, SMIM14, TSEN2, SYBU, THSD4, MTCH2, MORF4L1,
ANK3, BBX, CP, FRMD3, CYRIB, SRPK2, VCAN, JADE1, TANK, INO80D, BAIAP2L1, ZBTB20, TTC39B, BCAS3, KCNT2, NRF1, KAT6B, NEK9, NFAT5, ST3GAL5, NDEL1, RASSF8, G3BP1, ACYP2, CYP24A1,
VTI1A, RBFOX3, MMAB, NBEAL1, PTPN14, TBC1D14, PIAS1, HIBCH, ETV4, ZNF518A, PLAUR, RICTOR, KLF6, SLC5A11, CYSTM1, SYNGAP1, CYB5B, GNAQ, DNPEP, UTRN, FBXW11, SH3KBP1, ARHGAP26, FAM174B, DCAF1,
SVIL, ERRFI1, MKLN1, SMYD3, ARHGAP9, RHOA, GRIN2D, ARHGAP18, PPIL2, PLEKHB2, RBMS2, TJP1, COL4A5, EXOC6B, USP15, MAML3, IP6K2, ARHGAP5, PUM1, ARHGEF3, PHACTR2, NQO2, PRDM4, GPD2, NXN,
WIPF2, QSER1, FAM107B, LRMDA, MSI2, TMEM267, AQR, PARD6B, SYNJ2, CNKSR3, NUP98, GARRE1, SPATA7, SOX4, CUL5, LITAF, EPS8, NRAS, SCARB1, FILIP1, DIAPH2, ANKRD44, CSGALNACT1, NFATC3, VPS54,
LUC7L, APP, TBC1D22A, ST3GAL2, SLC22A23, NCEH1, LPGAT1, RPRD2, SOAT1, PHKB, DST, ELF2, ARHGEF12, STXBP1, TRPC1, YEATS2, NR4A2, PLS3, NUAK1, SMOX, GSE1, AGFG1, SDCCAG8, RBPMS, TFPI,
CXADR, SLC16A3, TIPARP, HIP1, DCTN4, TSPAN3, USP9X, MCU, UNC13A, LDLR, SIRT1, LGR4, NCMAP, ASPH, ATP1B1, POC1B, TNFSF15, MMP24OS, BCAR3, SNX14, PIKFYVE, ENOSF1, SYTL2, EEPD1, ARPC2,
GPATCH1, ABCC1, RNF217, CRTC3, EPS15, IGFBP4, POFUT3, WSB1, GPRC5A, ICE1, AOPEP, SH3PXD2A, CLIP4, RNF38, ERCC6L2, CAMKMT, OSBPL10, GSR, PLOD2, LOXL2, ESCO1, NFX1, ATE1, TESC

Down-regulated or lower (500):
AAK1, ABCC2, ABL2, ABTB3, ACAP2, ACTG1, ACTN1, ACTN4, ADCY9, ADD3, ADGRA3, ADGRG6, AFAP1, AFG2A, AGAP1, AGR2, AHNAK2, AK1, AKAP13, AKR1B10, AKR1C1, AKR1C2, AKR1C3, ALDH1A1, ALDH3A1,
ANAPC11, ANAPC5, ANAPC7, ANKMY2, ANP32B, ANXA1, ANXA2, AP1S3, AP2A2, ARHGAP1, ARHGAP21, ARHGDIA, ARID1A, ARID2, ARID4B, ARMC7, ASH1L, ASPM, ATP8B1, ATRX, AUH, BASP1, BAZ1A, BAZ1B, BCL2L1,
BIRC6, BRCA1, BRI3BP, BSG, CACNA2D1, CALR, CAMK1D, CANX, CBX5, CCDC34, CCDC88A, CCND1, CCNI, CDC25C, CDC27, CDC42, CDK6, CENPF, CENPP, CEP128, CEP350, CEP89, CHCHD2, CHCHD3, CHID1,
CLASP2, CLIP1, CLNS1A, CLPTM1, CLSPN, CLTC, CMC2, CMIP, CNOT2, COMMD1, COX8A, CPLX2, CPT1A, CRADD, CRTAP, CSNK2A2, CTNNA1, CUL1, DCAF7, DCBLD2, DCP2, DDX1, DDX10, DDX50, DDX56,
DHCR7, DHDDS, DHX15, DIAPH1, DIAPH3, DIP2B, DIS3L2, DNAJC5, DNM1, DNMT1, DOCK10, DOCK5, DPYSL2, DSPP, DSTN, DTNB, ECPAS, ECT2, EEA1, EEF1D, EEF2K, EFNA5, EHMT1, EIF2B3, EIF2S2,
EIF3A, EIF5AL1, ELOF1, EMP2, ENO1, EPHA6, ERP29, FADS2, FAF1, FAM13B, FAM168A, FAM222B, FANCA, FANCD2, FANCI, FBL, FBXL18, FCHSD2, FLNA, FLNB, FNBP4, FOSL2, FOXK1, FOXK2, FTH1,
FTL, GAPDH, GART, GMDS, GPC6, GPHN, GPR39, GPS2, GRB2, GTF2F2, GULP1, H4C3, HACD2, HCFC1, HDGF, HDLBP, HECTD4, HERC4, HNRNPU, HP1BP3, HSP90AA1, HSP90AB1, HSP90B1, HSPA4, HSPA5,
IARS1, IDE, IER3, IGF2BP1, IGF2BP2, IGF2BP3, IMMP2L, INF2, INTS7, IPO7, IQGAP1, ITGB1, ITM2B, JAK1, JPT1, KAT6A, KIF13A, KIF14, KIF18A, KIF18B, KIF4A, KIFC3, KMT2A, KMT2B, KNL1,
KNTC1, KPNA6, KPNB1, KRT18, KRT7, KRT8, KRT81, LAMB1, LARP1, LARP4B, LBR, LDHA, LDHB, LIMS1, LRBA, LRRK1, MAGT1, MAP3K20, MAP7, MAPKAP1, MARK3, MBNL1, MBOAT7, MCM10, MCM4,
MCM8, MED13, MED13L, MELK, MGLL, MGST1, MICAL3, MKI67, MLEC, MLH3, MLXIP, MMP7, MPG, MPHOSPH9, MRPS11, MRPS34, MRPS35, MRTFA, MSRB3, MTCL2, MTDH, MTHFD1, MUC5AC, MYADM, MYCBP2,
MYO10, MYO19, MYO1E, MYOF, MZT2B, NBAS, NCAPD2, NCAPG2, NCKAP1, NCOA1, NCOA6, NDUFS8, NEO1, NF1, NFIB, NHSL1, NLGN4Y, NOL11, NOLC1, NOP58, NQO1, NR6A1, NRIP1, NSMCE2, NSRP1,
NUCKS1, NUFIP2, NUP62, NUP88, NUSAP1, NVL, OS9, P4HB, PA2G4, PACSIN2, PAICS, PALS1, PCM1, PDE3A, PDE4B, PDE4D, PDLIM5, PFN1, PHACTR4, PHB2, PHGDH, PKM, PLCH1, PLEC, PLEKHA6,
PLEKHA7, PM20D1, PMM2, POLE2, POLK, POLR1A, POLR2L, PPIB, PPM1B, PPP1CA, PPP1CC, PPP1R12A, PPP2R2A, PPP2R5C, PPP3CA, PPRC1, PRDX1, PRELID2, PRKAR1B, PRKDC, PRR11, PRRC2B, PSD3, PSMA4, PSMD14,
PTAR1, PTBP1, PTEN, PTGES3, PTGR1, PTMA, PTMS, PUM2, PUM3, PYGB, R3HDM1, RAB3GAP2, RACK1, RAD51B, RALY, RANBP17, RAP1B, RAPGEF1, RASA2, RBBP4, RBFOX2, RBL1, RBM6, RCOR1, RECQL,
RFWD3, RFX7, RMND5A, RNF213, ROBO1, RPL11, RPL12, RPL15, RPL18, RPL28, RPL29, RPL35, RPL37, RPL37A, RPL7, RPL8, RPLP0, RPLP1, RPN2, RPS11, RPS14, RPS16, RPS19, RPS24, RPS29,
RPS3, RPS5, RPS7, RPSA, RRM1, RSF1, RSRC1, S100A10, SAFB, SCN8A, SEMA3C, SENP1, SEPTIN9, SERPINE1, SETD5, SF3B3, SH3RF1, SH3RF2, SIPA1L3, SKIC3, SLC11A2, SLC12A2, SLC25A13, SLC35F3, SLC38A10,
SLC38A2, SLC3A2, SLC4A7, SLC7A11, SLC7A5, SLIT3, SMAD3, SMIM44, SMURF2, SNF8, SNX5, SPATS2, SPECC1, SPG7, SPTBN1, SRGAP2C, SRRM2, SSH2, ST3GAL3, STIL, STK4, STRBP, STRN, SYNE1, TAF15,
TALDO1, TAOK1, TAOK3, TBCD, TCF7L2, TGFBR2, TGOLN2, THADA, TIAM2, TKT, TLN1, TMED10, TMED9, TMEM245, TMEM63A, TMSB10, TMX2, TOP1, TOP2A, TOP2B, TPI1, TPM3, TPR, TPX2, TRAF3,
TRAPPC9, TRIP11, TRIP12, TRPM7, TTC28, TTC7A, TUBA1B, TUBB, TUBB4B, TUBGCP5, TXN2, UBAP2, UBC, UBE2R2, UBL4A, UBR4, UBTF, UCHL1, ULK4, UNC13B, USP14, USP48, UTP14C, VCL, VCP,
VDAC2, VEZT, VIM, VMP1, VPS53, WAC, WDFY3, WDHD1, WDPCP, WDR70, XRCC2, XRCC5, YBX3, YWHAE, YWHAQ, ZC3H3, ZFR, ZNF146, ZNF236, ZNF43, ZNF609, ZNF618, ZNF623, ZRANB3, ZWILCH

Gene set: A549 MC1568 1ΜM 72H
